Organism: Homo sapiens
Source: Harmonizome dataset LINCS L1000 CMAP Chemical Perturbation Consensus Signatures
Set type: small molecule perturbation
Association: gene-small molecule associations by differential expression of gene following small molecule perturbation
Measurement: gene expression by L1000 assay

Decreased expression (1):
CAST

Gene list: PSH-012
